Gene list: CPC008 A375 6H-BRD-K89209981-10.0
Species: Homo sapiens
Database: Enrichr library LINCS L1000 Chem Pert
Set type: genes differentially expressed after treatment with a drug or compound
Resource: https://clue.io/

Up-regulated or higher (84):
ADCY2 ADH5 APBA1 ASRGL1 ASS1 ATXN7L1 C1orf35 C2CD5 C5 CBLL1 CCL25 CDH3 CDHR1 CDKN2D CEP76 CLDN7 COL8A2 CPN2 CPNE6 CRTAP CYP2W1 DCAF10 DMWD DRD2 DYNC2LI1
EDA2R EDDM3B ELAC2 EMC7 EPOR ERC2 ERG ERLIN1 GDI2 GPD2 GRID2 HBB HDGFL3 HSD17B11 JUN MNAT1 MVB12B NOP14-AS1 NPEPL1 NQO2 PHC1 PKLR PLSCR2 PLXDC1 PLXNA1
PODXL PRKAR1B PTK2B REEP4 RFPL2 RFX1 RGS5 RPA1 RPL18 RPL31 RREB1 SIKE1 SLC14A2 SLC22A1 SLC27A3 SLC29A1 SLC2A6 SLC30A10 SLC38A7 SLC3A2 SMNDC1 SNAPC3 SNCA SOX11 SPINK2
SPN SSTR3 THAP11 TRAPPC3 TRIM13 UBE2C UTP14A WNT7A WSB2

Down-regulated or lower (20):
- APMAP (adipocyte plasma membrane associated protein)
- BLNK (B cell linker)
- BSPRY (B-box and SPRY domain containing)
- BTF3 (basic transcription factor 3)
- CDC14B (cell division cycle 14B)
- DYSF (dysferlin)
- HSPH1 (heat shock protein family H (Hsp110) member 1)
- IL16 (interleukin 16)
- IL1R1 (interleukin 1 receptor type 1)
- MARF1 (meiosis regulator and mRNA stability factor 1)
- MELK (maternal embryonic leucine zipper kinase)
- NRSN2 (neurensin 2)
- PRL (prolactin)
- SNRPD3 (small nuclear ribonucleoprotein D3 polypeptide)
- ZNF783 (zinc finger protein 783)
- ZNF787 (zinc finger protein 787)
- ZNF79 (zinc finger protein 79)
- ZNHIT2 (zinc finger HIT-type containing 2)
- ZNHIT3 (zinc finger HIT-type containing 3)
- ZNHIT6 (zinc finger HIT-type containing 6)
